Set: CRCGN017_MCF10A.TP53.M_24H:L10
Species: Homo sapiens
Database: Harmonizome dataset Carcinogenome Chemical Perturbation Carcinogenicity Signatures
Description: isoprene 99.8 um perturbation at 24 h in MCF10A.TP53.M (Carcinogenome)
Set type: small molecule perturbation
Association: gene-small molecule perturbation associations by differential expression of gene following small molecule perturbation
Measurement: gene expression by L1000 assay

Increased expression (13):
- SSBP2 (single stranded DNA binding protein 2)
- CXCR4 (C-X-C motif chemokine receptor 4)
- BDH1 (3-hydroxybutyrate dehydrogenase 1)
- MAST2 (microtubule associated serine/threonine kinase 2)
- PAF1 (PAF1 component of Paf1/RNA polymerase II complex)
- ZNF318 (zinc finger protein 318)
- CCNA1 (cyclin A1)
- DDX10 (DEAD-box helicase 10)
- SH3BP5 (SH3 domain binding protein 5)
- TERT (telomerase reverse transcriptase)
- TXNL4B (thioredoxin like 4B)
- GSTZ1 (glutathione S-transferase zeta 1)
- CRELD2 (CRELD disulfide isomerase 2)

Decreased expression (14):
- HAT1 (histone acetyltransferase 1)
- VAT1 (vesicle amine transport 1)
- PGAM4 (phosphoglycerate mutase family member 4)
- NT5DC2 (5'-nucleotidase domain containing 2)
- KRT14 (keratin 14)
- ATF5 (activating transcription factor 5)
- GDF15 (growth differentiation factor 15)
- AP3S1 (adaptor related protein complex 3 subunit sigma 1)
- BACE2 (beta-secretase 2)
- SMAD7 (SMAD family member 7)
- REEP5 (receptor accessory protein 5)
- PORCN (porcupine O-acyltransferase)
- TM9SF2 (transmembrane 9 superfamily member 2)
- RUNDC3B (RUN domain containing 3B)
